Organism: Homo sapiens
Source: Harmonizome dataset LINCS L1000 CMAP Chemical Perturbation Consensus Signatures
Set type: small molecule perturbation
Association: gene-small molecule associations by differential expression of gene following small molecule perturbation
Measurement: gene expression by L1000 assay

Increased expression (222):
E2F4, CES3, ANKRD6, IKBKB, VPS33B, CYP2J2, SQOR, KAT2A, ASIC1, SNRPD3, UBA7, E4F1, PLAAT4, TM7SF3, IKZF2, CAB39L, DMD, NSMAF, CHD2, WNT5B, CBY1, ACKR4, RARS1, WDR73, ZNF74,
CSF3R, EGLN3, STX16, PA2G4, GGA3, C1orf35, HSF1, XAF1, DNMT3L, KIR2DL4, KIF13A, VAV3, LY6E, LOXL1, TMEM147-AS1, ANGPTL4, TXNRD2, LNPEP, INPP5D, MCAT, RPP38, PGAP4, FDXR, TRIM10, GDF3,
RAD54L2, RPUSD2, ADRM1, SNRPA, UBE2O, PEX11A, ENGASE, PIN4, SEMA3F, GPR157, TK1, BOLA1, BAHCC1, CA1, IFIH1, APOBEC3G, POLM, MCM7, MICAL3, IFFO1, HARS1, RAD23A, AGBL2, MED15, SLC2A1,
IFNA14, PPP1R9A, SLC16A3, PIDD1, MRPS34, USP18, FBXL6, CYBC1, CLXN, SNRPA1, SLC25A23, CPSF1, STAP2, NSUN5P1, ATP5F1D, TUBGCP2, SUGP1, TELO2, ADISSP, FABP6, SMARCB1, POLR2E, GATA2, ZNF816, TRMT2A,
IFNA10, ACADVL, LIMK2, NPEPL1, KIAA0753, ARMC7, TNFRSF8, GCLC, JMJD4, TMEM161A, XRCC3, MEGF6, TMEM177, THAP7, POLRMT, CLEC4E, TRPV6, LAMA5, SLC27A6, ZNF337, TSGA10, MPZL2, RIPPLY3, MRM1, UNC5C,
FSHR, ZNF221, CYSLTR2, KIAA0319, FAHD2A, SYBU, LRRC37A4P, DNAI4, IFNA7, IL9R, NEU3, TGM4, ZNF702P, CTDP1, CCT8, SBSPON, THOP1, HPS6, NPLOC4, WDR74, MRPL58, PSG2, IFT38, OXLD1, HIPK2,
PLEKHG6, PGPEP1, TAAR5, SLC17A4, LGALS13, RNF31, SLITRK2, TLN1, DKK3, PKP2, ZNF395, EIF4ENIF1, ERMAP, PHKA1, RAD54B, MCRS1, NBPF10, MTCL2, MC2R, MZT2A, NIPAL3, PHKA2, POLD1, MYO3A, ZMYND8,
KANK1, HMBS, MRM2, ZC3H4, MYOF, RAB3B, KCNA1, MRNIP, PPDPF, SHFL, CDT1, SLC27A3, DDB1, NPEPPS, PSG9, TCP10L, PYCR3, NTHL1, PIGL, NTSR2, DRD1, PPP1R3C, GFM1, JHY, CDK3,
TSPO2, ARMC9, ASMTL, PRAMEF11, MCM5, TMPRSS6, RFNG, TRIM21, CCHCR1, MEIS1, CELF1, APOL1, TRAPPC12, ALDOA, ADAP1, TULP3, EPB41, CENPX, ZNF204P, PSMB2, PRR11, DHX35

Decreased expression (188):
CCDC92, MEX3C, HIF1A, CEMIP2, RAB5A, ISCU, CTNS, PJA1, NFIL3, CRTAP, JMJD1C, IL6ST, SLC19A2, CHMP3, CDK5R1, NR0B2, STXBP1, TRIB1, SLC16A7, PCDHB11, PCDHB13, NR4A3, RAB7A, ABAT, RPL26,
UAP1, PRKAA1, OLFML3, RIT1, BRAF, ANKRD28, CRISPLD2, CHKA, DDIT4, TFG, CBLB, CYP51A1, UBE2D1, PTPN2, LIF, VEZF1, ATF2, FXYD6, HBEGF, HOMER1, MAGEL2, DPYSL2, IL6, SNAPC1, BMAL1,
SLC10A3, ALDH6A1, ATP6V0A4, PNP, IL24, CHIC2, TMEM59, BHLHE40, TMEM243, BMP5, APLNR, SOD2, SOX9, DNASE1L1, CSF3, B4GALT4, EFNB3, FTL, ADAMTS2, ACBD3, SEC24A, ATP6V0A2, PIGA, SEM1, PCDHB6,
UBL3, PRPS1, XBP1, TAB2, PRAF2, PCDHB3, RHEBP1, PPP2R5A, TSPAN3, ATP6V1G1, CACYBP, HAS1, MSANTD2, GNS, FYN, COQ10B, ARMCX3, PPP2CB, TUBB2B, PSMG1, PDPN, TIPARP, DACT1, EZH2, BAG4,
NAP1L3, JUNB, CLEC3B, UBAP1, BDH2, ENC1, ACKR1, NPC2, LYPD3, NAV3, COX7C, CRCT1, NPR3, C4BPB, RASAL2, MYL12A, ALX1, EEIG1, ZFP36, SNRNP27, RGS2, RPP30, MBIP, HTR7, ADAM12,
NDFIP1, NAB1, BACE2, GFPT2, SULT1C2, EDIL3, NR4A1, CDA, BUD23, TRDMT1, MAD2L1BP, CRY1, SOX5, UBE2D3, MAPKAPK2, CMC2, ANAPC13, SCRG1, VAPA, ASB9, SRPRA, SLIT2, TBX2, PMP22, ARHGEF2,
NAALAD2, NCK2, RCAN1, RSRC2, SORT1, NES, AGAP1, HMGCR, NRAS, KLK12, SLITRK5, GRIK5, SPRR2B, TSC22D2, AASS, PHF1, IFRD1, UBE3B, ADRA2A, CD34, GUF1, EIF1B, RPL15, SPANXD, DIABLO,
SUCO, CCN2, CTSK, SPX, BCL10, GNPDA1, GDI1, PLAGL2, TMEFF1, PAPSS1, SELE, PSAT1, SARAF

Set: BRD-K79965790
